Organism: Mus musculus
Source: Enrichr library TF Perturbations Followed by Expression
Set type: genes differentially expressed after knockdown, knockout, mutation or overexpression of the named gene
Resource: http://www.ncbi.nlm.nih.gov/geo/

Up-regulated or higher (297):
Acrbp, Acta1, Actg2, Actn2, Alas1, Aldoa, Alpk3, Amd1, AMD1P2, Angptl4, Ankrd2, Ankrd23, Ano5, Arv1, Asb2, Atp5f1b, Atp5f1c, Atp5f1d, Atp5f1e, Atp5mc1, Atp5po, Atp6v1g1, Bcl6, Bex1, Bglap,
Bin1, Bloc1s1, Bmal1, Bola1, C12ORF57, Cacna1s, Casq1, Catsperd, Cav3, Cavin4, Ccdc77, Cd151, Cd24a, Cd34, Cd63, Cd81, Celf1, Cfd, Chac1, Chchd10, Chchd2, Ciao2b, Cilp, Cited4, Clu,
Col3a1, Cox14, Cox17, Cox7c, COX8BP, Crat, Creb5, Crygn, Csnk2b, Ctdnep1, Ctdsp1, Dapk2, Ddi2, Dennd1b, Dhx32, Dusp1, Dusp26, Dusp8, Eef1a1, Eif1, Eif4g3, Eno3, Entpd1, Ext2, Fam131a,
Fasn, Fau, Fbln2, Fbxo31, Fbxo32, Fhip2b, Fhl1, Fitm1, Flnb, Flnc, Fstl1, Gaa, Gbe1, Gcg, Gmpr, Gnpda2, Gpc1, Grn, Gsn, Gsto1, H2ac1, H4c6, Hdac5, Hdgf, Hoxd4,
Hspa8, Hspa9, Hspb1, Hspb2, Hspg2, Htatsf1, Htra1, Hypk, Ift122, Jund, Klf10, Klf2, Klf4, Klhdc3, Klhl30, Klhl40, Klk12, Laptm4a, Lgals1, Lmcd1, Lpin1, Lsm4, Ltbr, Lum, Marchf2,
Mb, Mdh2, Mef2d, Mfge8, Mknk2, Mlycd, Morf4l2, Mpl, Mrfap1, Mrpl14, Mrpl54, Mrps31, Mrps34, Mrps28, Msln, mt-Nd4l, Mybpc1, Mybpc2, Myh1, Myh2, Myh4, Myh6, Myh9, Myl2, Myl3,
Myl9, Mylpf, Myo18a, Myo18b, Myom2, Myom3, Myot, Myoz2, Ndufa13, Ndufa9, Ndufaf2, Ndufb10, Ndufb2, Ndufb7, Ndufb9, Ndufs3, Ndufs7, Ndufv2, Neb, Neurl2, Nfe2l1, Nfic, Nid1, Nomo1, Npepps,
Nt5dc3, Ocrl, Oxct1, Pbxip1, Pcolce, Pde4dip, Pdk4, Pdlim3, Pdzrn3, Pfkfb3, Phb2, Pnpla2, Pnpla3, Pnrc1, Pomt1, Popdc1, Popdc2, Ppm1l, Ppp1r14b, Ppp1r1a, Ppp1r27, Ppp1r3c, Ppp6r1, Prkaca, Psma5,
Psmd3, Psme3, Ptprz1, Pvalb, Pygm, Rab7, Rbfox1, Rdm1, Rnpepl1, Rock1, Rpl22l1, Rpl23a, Rpl27, Rpl30, Rplp0, Rplp1, Rplp2, Rps11, Rps13, Rps14, Rps21, Rps27l, Rps3, Rps4x, Rps5,
Rps7, Rps8, Rxrg, S100a6, Sar1b, Scly, Sdhd, Selenop, Senp3, Serf2, Serpinh1, Sgca, Shisa4, Slc16a3, Slc25a11, Slc25a4, Slc2a4, Slc41a3, Slc4a7, Smpd1, Smtn, Smtnl2, Snta1, Sobp, Sod2,
Sparc, Spop, Srebf1, Stac3, Stn1, Synm, Synpo2l, Taldo1, Tcap, Tcea3, Thra, Timp2, Tmem109, Tmem140, Tmem14a, Tnfaip2, Tnfrsf12a, Tnnc1, Tnni1, Tnnt3, Tpi1, Tpm2, Tpt1, Trim63, Tuba4a,
Twf2, Txnip, Ubald2, Ubb, Ubc, Uba52, Ubxn1, Uqcc2, Uqcc3, Uqcr11, Uqcrb, Uqcrfs1, Uqcrh, Uqcrq, Vapa, Vdac2, Vps28, Vwce, Xirp1, Ywhah, Zbtb26, Zscan30

Down-regulated or lower (251):
Snrk, Cops9, Nedd8, Rhoq, Mthfd2, Cebpzos, Rpl23, Mpc1, Atp1b1, Csde1, Atp2a1, Txlnb, Mybph, Thbs4, Polr2g, Rpl8, Bola3, Smtnl1, Gadd45g, Mlf1, Ech1, Anapc5, B3galnt2, Selenok, Lpl,
Fmod, Il17f, Pdap1, Tmod1, Ak1, Ndufs6, Dhrs7c, Myf6, Drap1, Ndufa3, Hcar2, Sdha, Tsc22d3, Scn1b, Dcaf11, Neat1, Acot13, Cmbl, Rpl36, Cyc1, Vdac3, Cisd1, Hint1, Gpx4, Gpx3,
Cops7a, Selenbp1, Rpl4, Rps27, Mdh1, Pfkm, Bpgm, Sun2, Rpl15, Suclg1, Ndufb8, Prxl2b, Sdhc, Dctn3, Idh3b, Ckmt2, Pink1, Hjv, Ddit4l, Irs1, Vdac1, Ogn, Rhobtb1, Abra, Klhl21,
Atp5mc3, Suds3, Atp5pf, Rpl18a, Nr1d2, Fndc5, Hk2, Rpl3l, Ndufs5, Phlda3, Got1, Myl1, Cyb5a, Gadd45a, Rpl32, Fxyd6, Timm23, Atp5mc2, Antkmt, Lrtm1, Idh3a, Ndrg2, Cox4i1, Tpm1, Saraf,
Vldlr, Bod1, Uaca, Ndufa1, Rpl26, Ndufs1, Cox7a2l, Gpd1, Idh3g, Lamtor1, Psmc1, Gpcpd1, S100a9, Mylk4, Sucla2, Lrrc20, Jph2, Akt2, Dgcr8, Tnnt1, Arl6ip5, Ihh, Hadhb, Apobec2, Acyp2,
Gpd2, Ccng1, Aqp1, Hrc, Pfn2, Xirp2, Psap, Rps26, Park7, Sdhb, Glrx3, Kcnc4, Atp6v1d, Acaa2, Ccz1, Chmp4b, Fabp3, Grem2, Sqstm1, Spcs1, Ppp1r3a, Tnni2, Ampd1, Acadvl, Mss51,
Igfbp5, Srp14, Ppp3ca, Tmem65, Asb14, Atp5f1a, Rpl17, Pkm, Ldhb, Tnnc2, Agl, Rps16, Mylk2, Lmod3, Lars2, Krtap4-6, Calm2, Rpl5, Aco2, Asb11, Phkg1, Col22a1, Dnaja2, Pttg1, Crhr2,
Smim22, Mef2b, Tmem38a, Cldn22, Fkbp3, Adh5, Ighm, Gyg1, Smad4, Pfkfb1, Nmrk2, Pgk1, Pfkfb4, Nipsnap2, Tspan4, Cox7a1, Rpl9, Uqcrc2, Padi2, Rps2, Odc1, Actn3, Smim20, Btbd1, Cs,
Sgk1, Ckm, Actc1, Rpl7a, Ube2s, Rpl28, Rps20, Fth1, Eef2, Aebp1, Gpx1, Pgm2, Coq2, Pigq, Plin4, Brd7, Mmadhc, Sln, Nucleolin, Rps29, Srl, Macrod1, Cox6c, Pgam2, Mlxipl,
Eef1b2, Ghitm, Oaz1, Deptor, Trim54, Vapb, Ldha, Phyh, Dbp, Prkab2, Rps23, Chchd1, Cst3, Txndc17, Acat1, Prdx3, Me1, Plpp7, Eif4a2, Rtn4, Jtb, Tmod4, Ptp4a2, Mid1ip1, Ndufa5,
Rsrp1

Gene set: SMAD4 KO MOUSE GSE49826 CREEDSID GENE 2401
Study: GSE49826
